Set: MERTK knockdown 96h HCC515
Species: Homo sapiens
Database: Enrichr library L1000 Kinase and GPCR Perturbations
Set type: genes differentially expressed after knockdown, knockout, mutation or overexpression of the named gene
Resource: https://clue.io/

Up-regulated or higher (300):
IMPACT ABI1 ZSWIM1 LINC00474 ALPI DLEU2 PCSK5 TSPAN9 SCARB1 ABR NAALAD2 PTPN14 OSBPL7 GRIK1 IL17A LOC257152 BICRAL RAD52 AMBRA1 ACOT11 CCL20 SF3B5 SLC12A7 PCDH17 RAB40C
LPIN2 EFL1 ATP2A2 PRKY CYLC1 ADRA1B MACF1 ST3GAL5 DHX35 RASSF8 STK38 MYO7A H4C5 ANKRD34C CCDC87 ELAC2 MYLK TRIM27 UFSP2 COA7 PCDHA2 PAX3 TAF1 KLRA1P SLC17A5
CLDN17 PRR13 SC5D SNX29P2 NCOR1 KDM8 CCDC102B NBR2 PAWR SNCG ZNF287 LOC202181 NIPBL RASA3 LRTM1 PACC1 ZP2 FASN GPR45 RPA4 MRPS18C CCAR2 RINT1 ABL2 CARHSP1
GCKR ASCC1 TRMT1L WARS2 TWF1 LAPTM4A UTP6 PCYT2 NME7 EFNA4 ZNF816 SHOX2 SLC7A4 KIAA0087 RGP1 PRKN KIF25 SOX2 HK3 PTPN9 SYNJ2BP ZNF675 TMOD2 NDRG4 SMIM7
CPQ PCMTD2 CNTN6 MED16 UBXN8 BFAR ZNF280D MYEF2 SCAND2P CLCN4 CARF SYT13 MYH13 COX6A2 FGF8 FKBP15 TXNL1 LMAN1 KIR3DL3 CSRP3 CYP26A1 ZNF273 TOP6BL KLF17P1 SCARB2
ANGPTL8 APOL2 CNTN5 FZD3 SUPT20H PGM3 CHIA CAB39L ADGRF1 EPO EPB41L4A PKD2L2 MCM3AP BCAP29 TNNI3K SETMAR PRDM5 GPR75 HACD3 RNF122 LOXL2 CCN4 XRCC6 LRAT PPEF1
ATP1B4 NOL10 NTN3 TAF13 LLPH SENP7 TMEM143 MTRF1L GRM7 CDC14A MRS2 DCAF10 KLHL23 MSANTD2 SLC18A2 GSDMD LAMA4 SEMA3D ZNF556 MTMR14 CADM4 OGT BCAP31 MTF2 APAF1
PRKCA TAAR2 FSCN2 ILRUN RECQL5 GBX2 OLFML2A GCDH IL6R GALR2 TMEM156 IL23A CCN5 RANBP1 CLCN6 P2RX7 SAA3P NDUFAF7 LOC79999 SYNPO2L MMRN1 LRCH3 DBF4B ADAMTS20 CCT8L2
RPL5 EGFL6 TPMT ZNF580 CYRIB DPY19L1 L3MBTL1 TPM2 ANKRD1 ZBTB14 UBE2B CYP20A1 CACNA1G EPB41L5 CKM CAPN1 PCDHGA11 ORAI2 ZNF140 PPP4R4 ARHGEF38 MAGEL2 ABCC9 ASB1 MAP4K5
MRTFA ARB2A CCDC144A P2RY10 HOXA6 OTUD4 RNASE2 SYTL2 CCR7 OTULINL KRT85 CDIP1 PYGO1 FCF1 SLC7A2 SPIDR GPATCH2 SCAPER IQCB1 C1orf159 ZNF205 ULK2 ADAM17 SPART GUCA1B
OGFOD3 CRYBB2P1 ICE2 DCAF13 CCT8 TSHZ2 IPO8 TCF20 MYBPH KLK15 ATP4A PIGL PGP PDE4DIP NFRKB TTLL5 TEP1 MAGEA8 PVT1 SOX1 HLA-C PTPRC DCAF17 KIF2A HERC2P3
TSC2 DOP1A GABARAPL3 STX16 GRM5 BZW2 KIAA0319 GFRA1 ADRB1 DLGAP2 LOC100130331 H3-4 SIRT5 RPS17 LILRP2 SMARCE1 RRAGB HTR7 LINS1 GMFG GOT1 LDLR RBCK1 ZNF302 PITPNB

Down-regulated or lower (300):
CLCN1, NCS1, SNTB1, SSTR1, RPS3A, ST8SIA3, DRC4, TYMS, RBPJL, SENP2, SPAG6, ZDHHC24, ADCYAP1R1, SPA17, TP53AIP1, RPS18, CDKN1B, MECR, SERPINA10, POLR3F, ATOSB, UBA7, ZNHIT6, KIF1C, AMELY,
SLC35G2, MBOAT2, RPL23A, ZNF280B, CINP, FOXA2, STX11, KRT38, GPR50, ITGA9, OXT, PBK, MYL10, RPL36A, OR5I1, DTNB, BOLA1, ZZEF1, ERCC3, PTCRA, PPM1F, IL5RA, ANKRD12, CALCOCO2, SPEF1,
IGHG1, ACBD4, SAP130, AQP6, CYTH4, FAXDC2, C14ORF56, WNT3, HTR3B, H2AC8, WNT8B, IRF4, RAB32, PLK4, ZNF688, SLITRK5, PSD4, SQSTM1, ALLC, LOC100130741, FAF2, RGS9, APOL6, FUT5, CRCP,
TOE1, TEX261, NECTIN1, TBC1D10B, SAG, GJB1, UBOX5, AQP2, CAMKV, ZDHHC6, LFNG, PIGQ, AGFG1, MAZ, VSX1, TSPY1, GLP1R, ETV3, PLPPR2, PLEKHA6, SOCS6, LOC730227, ARAF, SIM1, SPATA31C2,
FOXJ1, FTSJ1, MOK, PRR16, FBXO42, ACKR2, ZNF646, CLDN16, PCBD1, RGSL1, RGR, ASCL3, ADGRB1, MOXD1, PSMC5, NEU2, AIRIM, NCKAP1, CDC42EP2, KRT37, CTNNAL1, TOR1A, RHO, ALS2CL, B4GALNT1,
FRMD8, GOLGA1, BPY2, RPS3, RPN1, LRFN4, HS6ST1, DDX18, SNX17, SGK2, SMAD9, HUS1, PDK2, DUSP4, ATG13, ERI2, BCL2L14, PSG2, ACBD3, SMIM14, GTSE1, RPS15, CCDC9, FRS3, KRTAP5-9,
MBL1P, KRT76, LRP10, NBR1, HBQ1, PSMD1, HYAL3, TMC7, USP19, FZR1, KIR2DS5, RGS6, STK11, PRR5, EPHA1, UBE3C, FGF3, YBX2, NPHP4, GSK3A, EFCAB6, PRKACG, DDX47, YEATS4, UBC,
F2R, ATP6V0A2, SFT2D2, ADAM20, VAMP3, B3GAT3, MOS, STYXL1, CLBA1, PPM1A, CIZ1, BLCAP, LILRB3, LHX1, THRAP3, TRAF2, SEPTIN6, CIAPIN1, OXSM, PTPN6, PPARD, SPIN1, PDCL, CLEC11A, TNXB,
UCN, NUP160, PLEKHA1, TBXAS1, FBXO22, GOLGA2P5, CHRNE, RPL34, SEMA4C, POLR2C, TRIM62, RPS10, MID1IP1, RPL3, CLCNKB, TRPV1, EIF2B3, CSNK2A2, ZIC4, RPS15A, DCPS, SLC67A2, SLC27A2, CFAP74, TNR,
RRP1, YY1AP1, ZCCHC2, KCNC3, MRPL34, LOC440792, IKZF4, BTN3A1, LOC100507424, HS3ST3B1, RPS27, PHF2, SLC14A2, TFEB, TRADD, NOL9, RPL32, ARHGAP29, PEX11B, RHOT2, EEF1AKMT2, MCPH1, PPP3CB, GSTT4, RPL37,
ZNF274, EXTL3, AOC4P, LRRC75B, IRGC, STK16, APOOL, DHX30, SMO, MELTF, AP2B1, ADAMTSL4, RCC1, BEST1, USP16, NKRF, PRMT2IP, ARL5A, RAB27B, PGRMC1, ATAD3A, AMBN, MAMLD1, NT5M, NSFL1C,
CUZD1, GPR25, ZFX, CARD10, HLA-DQB2, MYL7, FN3KRP, ANTXR1, BCL9, NPHS1, SRSF9, CORO7, PRRG2, WDR55, KCNH1, SF3A2, ZBTB7B, RNF123, ULBP2, IDS, SSNA1, PABPN1, KRTAP5-8, AGO1, LIMK1
